Gene set: Identified means etoposide doxorubicin curation, PMC6019456 (Table1)
Species: Homo sapiens
Database: Enrichr library Table Mining of CRISPR Studies
Study: PMC6019456
Set type: hits from tables of published CRISPR screens

Genes (13):
- UVRAG (UV radiation resistance associated)
- TP53 (tumor protein p53)
- ARID1A (AT-rich interaction domain 1A)
- CAAP1 (caspase activity and apoptosis inhibitor 1)
- KEAP1 (kelch like ECH associated protein 1)
- SEMA5A (semaphorin 5A)
- TOP2A (DNA topoisomerase II alpha)
- ABCB1 (ATP binding cassette subfamily B member 1)
- EZH2 (enhancer of zeste 2 polycomb repressive complex 2 subunit)
- TOP2B (DNA topoisomerase II beta)
- PRMT7 (protein arginine methyltransferase 7)
- SLC7A6 (solute carrier family 7 member 6)
- CHEK2 (checkpoint kinase 2)
